Organism: Homo sapiens
Source: Enrichr library LINCS L1000 Chem Pert
Set type: genes differentially expressed after treatment with a drug or compound
Resource: https://clue.io/

Up-regulated or higher (39):
ACAA1, ACSL1, ALDH1A1, ARL4C, ATP6V0E2, BEX1, C14orf132, C3, CCNB1IP1, CGRRF1, CHRNA3, COASY, ELOVL2, GATA3, GDF15, HSD17B11, IGFBP2, LEF1, LYPD1, ME1, MRPS30, MTDH, MUC16, NEU1, NFATC3,
P4HA2, P4HTM, PIR, PLPPR4, RBP1, ROBO1, RRAGD, SEC13, SLC5A6, TCF4, TSC22D3, TSPYL5, XIST, ZDHHC11

Down-regulated or lower (105):
SNAI2, LAMB3, LPAR1, ACTN1, CCN2, LPP, ZFP36L1, ADM, IFITM1, EIF1AY, ZFP36, TFPI2, GNG11, G0S2, ADRB2, INHBA, ITGA6, TES, LITAF, RPS4Y1, HMGA2, MSN, ASPH, ID3, SEPTIN10,
FSCN1, CD9, FBN2, YWHAB, RGS2, SERPINE1, FST, MAF, TFPI, HMGB3, FSTL1, CITED2, FN1, ABL1, AXL, COL4A6, GADD45B, HEY1, FEZ2, CAV1, MICALL1, MYC, SMAD3, IL1A, NET1,
AMOTL2, FEZ1, CARD10, UPP1, KDM5D, KCNJ15, IGFBP7, IL1B, S100P, SH3BGRL, PXDN, HPGD, PDGFA, IFITM3, MMP9, LOXL2, BMP2, THBS1, TPM4, SELENOP, CSNK1E, DDX3Y, DUSP5, COTL1, HNMT,
P3H2, SDC4, CEBPB, EGFR, LAMA3, EFHD1, MARCKSL1, NT5E, GSDME, NID1, IFI6, IGFBP3, RHOB, CSRP1, BNIP3L, LAMC2, CAV2, DUSP6, ZFP36L2, PLEKHA5, PLAU, NDRG1, SLC25A13, RIN2, CCN1,
CCND2, MAFF, AMIGO2, C2CD5, CAVIN1

Gene list: LJP006 MCF10A 24H-CHIR-99021-10
